Set: SA-242939
Species: Homo sapiens
Database: Harmonizome dataset LINCS L1000 CMAP Chemical Perturbation Consensus Signatures
Set type: small molecule perturbation
Association: gene-small molecule associations by differential expression of gene following small molecule perturbation
Measurement: gene expression by L1000 assay

Increased expression (1):
NUP85

Decreased expression (2):
- COG2 (component of oligomeric golgi complex 2)
- SRC (SRC proto-oncogene, non-receptor tyrosine kinase)
